Gene set: CPC006 NCIH1694 6H-valdecoxib-177.6
Species: Homo sapiens
Database: Enrichr library LINCS L1000 Chem Pert
Set type: genes differentially expressed after treatment with a drug or compound
Resource: https://clue.io/

Up-regulated or higher (102):
- AAK1 (AP2 associated kinase 1)
- ADH5 (alcohol dehydrogenase 5 (class III), chi polypeptide)
- AGO2 (argonaute RISC catalytic component 2)
- AK2 (adenylate kinase 2)
- ANK2 (ankyrin 2)
- ANXA2P1 (annexin A2 pseudogene 1)
- ANXA2P2 (annexin A2 pseudogene 2)
- AP2S1 (adaptor related protein complex 2 subunit sigma 1)
- APEH (acylaminoacyl-peptide hydrolase)
- ASPH (aspartate beta-hydroxylase)
- ATAD2 (ATPase family AAA domain containing 2)
- ATN1 (atrophin 1)
- ATP2B3 (ATPase plasma membrane Ca2+ transporting 3)
- ATP5MJ (ATP synthase membrane subunit j)
- BCLAF1 (BCL2 associated transcription factor 1)
- BNIP3L (BCL2 interacting protein 3 like)
- BSPRY (B-box and SPRY domain containing)
- BTN2A2 (butyrophilin subfamily 2 member A2)
- CACNG4 (calcium voltage-gated channel auxiliary subunit gamma 4)
- CASP6 (caspase 6)
- CBFA2T2 (CBFA2/RUNX1 partner transcriptional co-repressor 2)
- CCHCR1 (coiled-coil alpha-helical rod protein 1)
- CCL25 (C-C motif chemokine ligand 25)
- CCND2 (cyclin D2)
- CENPC (centromere protein C)
- CEP68 (centrosomal protein 68)
- CEP72 (centrosomal protein 72)
- CLU (clusterin)
- CRB1 (crumbs cell polarity complex component 1)
- CYP2R1 (cytochrome P450 family 2 subfamily R member 1)
- DDB1 (damage specific DNA binding protein 1)
- DHRS12 (dehydrogenase/reductase 12)
- DICER1 (dicer 1, ribonuclease III)
- DNAAF2 (dynein axonemal assembly factor 2)
- DNAJB4 (DnaJ heat shock protein family (Hsp40) member B4)
- DNTTIP2 (deoxynucleotidyltransferase terminal interacting protein 2)
- DUSP6 (dual specificity phosphatase 6)
- DVL1 (dishevelled segment polarity protein 1)
- EDA (ectodysplasin A)
- EIF4B (eukaryotic translation initiation factor 4B)
- ELL (elongation factor for RNA polymerase II)
- ENSA (endosulfine alpha)
- ENTREP3 (endosomal transmembrane epsin interactor 3)
- FEZ2 (fasciculation and elongation protein zeta 2)
- FZD5 (frizzled class receptor 5)
- GPR22 (G protein-coupled receptor 22)
- GRIK1 (glutamate ionotropic receptor kainate type subunit 1)
- GUF1 (GTP binding elongation factor GUF1)
- GYG2 (glycogenin 2)
- HMG20B (high mobility group 20B)
- HNF4G (hepatocyte nuclear factor 4 gamma)
- HOMER2 (homer scaffold protein 2)
- HSP90B1 (heat shock protein 90 beta family member 1)
- HSPH1 (heat shock protein family H (Hsp110) member 1)
- IGHM (immunoglobulin heavy constant mu)
- ITGB5 (integrin subunit beta 5)
- JPT2 (Jupiter microtubule associated homolog 2)
- JUN (Jun proto-oncogene, AP-1 transcription factor subunit)
- LMF2 (lipase maturation factor 2)
- MAPKAP1 (MAPK associated protein 1)
- MELK (maternal embryonic leucine zipper kinase)
- MIA2 (MIA SH3 domain ER export factor 2)
- MPC2 (mitochondrial pyruvate carrier 2)
- NABP1 (nucleic acid binding protein 1)
- NPM1 (nucleophosmin 1)
- NR3C1 (nuclear receptor subfamily 3 group C member 1)
- NREP (neuronal regeneration related protein)
- NRG1 (neuregulin 1)
- NTRK2 (neurotrophic receptor tyrosine kinase 2)
- PHGDH (phosphoglycerate dehydrogenase)
- POLG2 (DNA polymerase gamma 2, accessory subunit)
- PPP2R5A (protein phosphatase 2 regulatory subunit B'alpha)
- PRKX (protein kinase cAMP-dependent X-linked catalytic subunit)
- PTPRC (protein tyrosine phosphatase receptor type C)
- RAD50 (RAD50 double strand break repair protein)
- RGS10 (regulator of G protein signaling 10)
- RNF19A (ring finger protein 19A, RBR E3 ubiquitin protein ligase)
- SEC23A (SEC23 homolog A, COPII component)
- SIRT3 (sirtuin 3)
- SLC27A3 (solute carrier family 27 member 3)
- SPICE1 (spindle and centriole associated protein 1)
- ST8SIA3 (ST8 alpha-N-acetyl-neuraminide alpha-2,8-sialyltransferase 3)
- TAF1A (TATA-box binding protein associated factor, RNA polymerase I subunit A)
- TALDO1 (transaldolase 1)
- TANC2 (tetratricopeptide repeat, ankyrin repeat and coiled-coil containing 2)
- TAPBPL (TAP binding protein like)
- TBC1D1 (TBC1 domain family member 1)
- TCP10L3 (t-complex 10 like 3 (pseudogene))
- UBE3B (ubiquitin protein ligase E3B)
- VAV3 (vav guanine nucleotide exchange factor 3)
- YME1L1 (YME1 like 1 ATPase)
- ZKSCAN5 (zinc finger with KRAB and SCAN domains 5)
- ZNF132 (zinc finger protein 132)
- ZNF586 (zinc finger protein 586)
- ZNF783 (zinc finger protein 783)
- ZNF79 (zinc finger protein 79)
- ZNF862 (zinc finger protein 862)
- ZNF91 (zinc finger protein 91)
- ZNHIT2 (zinc finger HIT-type containing 2)
- ZNHIT6 (zinc finger HIT-type containing 6)
- ZSCAN12 (zinc finger and SCAN domain containing 12)
- ZYX (zyxin)

Down-regulated or lower (56):
DBP, RPL18, RREB1, FOXJ3, DNAH9, EN2, CASP2, FAM222B, BDH1, NPEPL1, NQO2, ANK2, G3BP1, EGFR, PAIP1, CENPS, ATP8B2, CTTN, PKLR, AP1M2, RARB, ASAH1, TM4SF1, CEP135, GJB5,
CEP85, ADK, LSM14A, ARID4B, OXCT1, QKI, BIRC5, ATXN7L1, DAXX, PNMA2, CCL22, PLXNA1, FKBP14, ATP6V0E1, ITSN1, BTD, GATA3, CD47, APBA1, REEP4, ADCY9, MAST2, CDK17, RPA1, CACNA1A,
LPGAT1, MTCL1, ST6GAL1, CPOX, EXOC7, FTSJ1
